Set: CPC003 VCAP 6H-cefixime-10.0
Species: Homo sapiens
Database: Enrichr library LINCS L1000 Chem Pert
Set type: genes differentially expressed after treatment with a drug or compound
Resource: https://clue.io/

Up-regulated or higher (33):
KNG1, NRF1, SLC26A1, ZXDB, KIAA0319L, CACNA1G, KRIT1, CLCNKB, IMPG1, ZXDC, TMT1A, LAMB4, ESR1, LIMCH1, CUL9, CEP104, KRT10, WASHC3, PTPRC, HACL2, PRPF18, MVB12B, TM4SF1, DPF2, ECPAS,
C5, MYC, RREB1, CRELD2, ELF5, OPRM1, MAU2, PCLAF

Down-regulated or lower (22):
CCDC81, ALDOA, RAB11B, REEP4, CA12, CIAO3, TMEM230, EEA1, AP3S2, CLEC1B, COG7, ENPP1, BTBD3, CEP135, ALDH9A1, RAB27A, HLA-DRA, CDC14B, ATRX, CORO1A, APMAP, ABCF3
